CPC014 VCAP 24H-BRD-K97764662-10.0
Homo sapiens, Enrichr library LINCS L1000 Chem Pert

Set type: genes differentially expressed after treatment with a drug or compound
Resource: https://clue.io/

Up-regulated or higher (9):
- AKT1 (AKT serine/threonine kinase 1)
- ATP5PF (ATP synthase peripheral stalk subunit F6)
- C2CD5 (C2 calcium dependent domain containing 5)
- CEP104 (centrosomal protein 104)
- CFAP45 (cilia and flagella associated protein 45)
- IFNGR1 (interferon gamma receptor 1)
- KAT7 (lysine acetyltransferase 7)
- NPM1 (nucleophosmin 1)
- PRY (PTPN13 like Y-linked)

Down-regulated or lower (3):
ADRB2, PIN1, YJU2
